Organism: Homo sapiens
Source: Enrichr library LINCS L1000 Chem Pert
Set type: genes differentially expressed after treatment with a drug or compound
Resource: https://clue.io/

Up-regulated or higher (38):
- KAT7 (lysine acetyltransferase 7)
- AMBN (ameloblastin)
- DCTN5 (dynactin subunit 5)
- PRY (PTPN13 like Y-linked)
- BLOC1S1 (biogenesis of lysosomal organelles complex 1 subunit 1)
- ECEL1 (endothelin converting enzyme like 1)
- ATG9A (autophagy related 9A)
- DDX60 (DExD/H-box helicase 60)
- AHNAK (AHNAK nucleoprotein)
- HCG4B (HLA complex group 4B)
- ARHGAP25 (Rho GTPase activating protein 25)
- AP1M2 (adaptor related protein complex 1 subunit mu 2)
- CAPNS1 (calpain small subunit 1)
- ZNF91 (zinc finger protein 91)
- HESX1 (HESX homeobox 1)
- AP3S2 (adaptor related protein complex 3 subunit sigma 2)
- NVL (nuclear VCP like)
- BBS4 (Bardet-Biedl syndrome 4)
- ARL6IP4 (ARF like GTPase 6 interacting protein 4)
- DR1 (down-regulator of transcription 1)
- CACNA1I (calcium voltage-gated channel subunit alpha1 I)
- COMT (catechol-O-methyltransferase)
- EPB41L2 (erythrocyte membrane protein band 4.1 like 2)
- CD86 (CD86 molecule)
- CAPRIN1 (cell cycle associated protein 1)
- SMARCA4 (SWI/SNF related BAF chromatin remodeling complex subunit ATPase 4)
- ASMT (acetylserotonin O-methyltransferase)
- ADRA1A (adrenoceptor alpha 1A)
- ZNF862 (zinc finger protein 862)
- CDK10 (cyclin dependent kinase 10)
- BLNK (B cell linker)
- CLCNKB (chloride voltage-gated channel Kb)
- ASGR2 (asialoglycoprotein receptor 2)
- IFNA2 (interferon alpha 2)
- CREB3L1 (cAMP responsive element binding protein 3 like 1)
- DKFZP547G183
- ABHD2 (abhydrolase domain containing 2, acylglycerol lipase)
- BTBD7 (BTB domain containing 7)

Down-regulated or lower (58):
- FAM53B (family with sequence similarity 53 member B)
- ITSN2 (intersectin 2)
- ZWILCH (zwilch kinetochore protein)
- GALR2 (galanin receptor 2)
- ADAMTS8 (ADAM metallopeptidase with thrombospondin type 1 motif 8)
- YIPF1 (Yip1 domain family member 1)
- HAVCR1 (hepatitis A virus cellular receptor 1)
- IGF1R (insulin like growth factor 1 receptor)
- KRIT1 (KRIT1 ankyrin repeat containing)
- MEAK7 (MTOR associated protein MEAK7)
- CEBPD (CCAAT enhancer binding protein delta)
- JAG2 (jagged canonical Notch ligand 2)
- PSD4 (pleckstrin and Sec7 domain containing 4)
- TEX264 (testis expressed 264, ER-phagy receptor)
- CSK (C-terminal Src kinase)
- KCNQ2 (potassium voltage-gated channel subfamily Q member 2)
- ISG20 (interferon stimulated exonuclease gene 20)
- APOC1 (apolipoprotein C1)
- CD3E (CD3 epsilon subunit of T-cell receptor complex)
- ZXDC (ZXD family zinc finger C)
- MRM2 (mitochondrial rRNA methyltransferase 2)
- NTRK2 (neurotrophic receptor tyrosine kinase 2)
- AKAP9 (A-kinase anchoring protein 9)
- ALX3 (ALX homeobox 3)
- KLHL27 (kelch like family member 27)
- INPP5B (inositol polyphosphate-5-phosphatase B)
- RBKS (ribokinase)
- MAGOHB (mago homolog B, exon junction complex subunit)
- ALDH6A1 (aldehyde dehydrogenase 6 family member A1)
- ADAM28 (ADAM metallopeptidase domain 28)
- PTPN12 (protein tyrosine phosphatase non-receptor type 12)
- TALDO1 (transaldolase 1)
- DICER1 (dicer 1, ribonuclease III)
- PLA2G2E (phospholipase A2 group IIE)
- CXCR4 (C-X-C motif chemokine receptor 4)
- PPFIBP2 (PPFIB scaffold protein 2)
- KLK2 (kallikrein related peptidase 2)
- MYCBP2 (MYC binding protein 2)
- ARID4B (AT-rich interaction domain 4B)
- PSORS1C2 (psoriasis susceptibility 1 candidate 2)
- IGFALS (insulin like growth factor binding protein acid labile subunit)
- LIN7A (lin-7 cell polarity scaffold A)
- DPYSL4 (dihydropyrimidinase like 4)
- KLHL20 (kelch like family member 20)
- OR10J1 (olfactory receptor family 10 subfamily J member 1)
- TANC2 (tetratricopeptide repeat, ankyrin repeat and coiled-coil containing 2)
- INO80B (INO80 complex subunit B)
- DNASE2 (deoxyribonuclease 2, lysosomal)
- SMYD3 (SET and MYND domain containing 3)
- CLOCK (clock circadian regulator)
- NCAM1 (neural cell adhesion molecule 1)
- P2RY2 (purinergic receptor P2Y2)
- PGRMC1 (progesterone receptor membrane component 1)
- IPPK (inositol-pentakisphosphate 2-kinase)
- ADD3 (adducin 3)
- KERA (keratocan)
- IPO9 (importin 9)
- RELB (RELB proto-oncogene, NF-kB subunit)

Set: CPC012 NPC 24H-h5902-10.0
